PTPRT
Homo sapiens, Harmonizome dataset LINCS L1000 CMAP CRISPR Knockout Consensus Signatures

protein tyrosine phosphatase, receptor type, T. The protein encoded by this gene is a member of the protein tyrosine phosphatase (PTP) family. PTPs are known to be signaling molecules that regulate a variety of cellular processes including cell growth, differentiation, mitotic cycle, and oncogenic transformation. This PTP possesses an extracellular region, a single transmembrane region, and two tandem intracellular catalytic domains, and thus represents a receptor-type PTP. The extracellular region contains a meprin-A5 antigen-PTP (MAM) domain, Ig-like and fibronectin type III-like repeats. The protein domain structure and the expression pattern of the mouse counterpart of this PTP suggest its roles in both signal transduction and cellular adhesion in the central nervous system. Two alternatively spliced transcript variants of this gene, which encode distinct proteins, have been reported. [provided by RefSeq, Jul 2008] (NCBI Entrez Gene Database, 11122)

Link: https://ncbi.nlm.nih.gov/gene/11122
Set type: gene perturbation
Association: gene-gene associations by differential expression of gene A following perturbation of gene B
Measurement: gene expression by L1000 assay

Increased expression (250):
RPS4Y1, EIF1AY, KDM5D, MAP7, ACTA1, EEF1A2, DDX3Y, PRUNE2, TNNT1, MB, PLA2G2A, TDO2, MAP3K5, RRS1, SLN, WDR7, CASP10, CHAC1, ACTC1, MYL1, VNN1, SLC27A2, TNNC2, RHOBTB3, CPB1,
ENO3, CKM, DACH1, MYH2, H1-0, KLHL41, MYOT, DNAJC12, TNNC1, BHLHE41, SERPINE2, TMSB15A, MYL2, ATP1A2, ATP8A1, ATP10B, CLC, NEFH, BANK1, GSTM3, RTN2, MYL11, TTN, TPD52L1, PDLIM3,
TNNI1, HEPH, AGTR1, AZGP1, CHI3L1, SFRP4, TNNI2, CTSZ, MYB, CHEK2, GUSBP3, COQ8A, USP9Y, CSRP3, CDH17, PPP3CA, PRDX2, RRAGA, LDB3, CTSS, PRKACB, AKR7A3, MYBPC1, AK1, PCSK1,
RPS6KA2, PTP4A2, LY75, DPYSL2, QKI, TMEM47, SMPX, GPM6A, GPM6B, DLK1, DIXDC1, ZNF423, CA3, NBPF10, NFATC3, ARPP19, GAS1, EPB41L4B, PDLIM5, LGR5, NRCAM, KRCC1, PKP2, MYBPC2, DCXR,
KRT20, CADM1, GPA33, SORT1, ENPP1, RHOB, WSB1, EVI2A, TPM3, CEMIP, ICA1, MCOLN1, CLDN3, C4BPB, NTRK2, RNF144A, MEF2C, TTTY15, CYTIP, DAPK1, LACTB2, HTATIP2, MMP12, PLIN2, INSIG1,
AKR7A2, PBX1, ACTN2, PYGM, RBFOX1, SCG5, ESRP1, KIF1B, ELN, PLP1, ACAT2, MYCN, MYOZ2, LSM5, LCN2, OIP5, GUSB, CALB1, PDE4DIP, TFF1, ACSM3, DEPTOR, DHRS3, NID2, CPE,
LTBP1, COL4A3, CDKN2C, EPHX2, MYL6B, ACAT1, IFRD2, AGR2, RYR1, FBP1, MYOZ1, ENPP4, LEF1, PCP4, CLGN, TSC22D1, LEPR, ATP2A2, CYP39A1, FAR2, CXCL3, HMGCS2, TSPAN8, SAMSN1, BST2,
UGT2B15, CD1E, GATA6, UGT2B17, PTGER4, MYRF, PHYH, NELL2, RTN3, SULF1, CASP1, TOB1, NAV3, GCA, NFE2L3, THEMIS2, MAD2L1, PIP5K1B, NMU, WFDC1, TACC1, SORD, OLFM1, NOX1, BIRC3,
TMPRSS2, SRC, IFITM1, PTPRN2, HADHA, DPYSL3, REC8, THBS1, MOCOS, SYNE2, TMEM14A, ACADM, FBN1, SPINK4, NSF, CBX5, ITGAE, TFF3, MYO5C, SYNM, BIN1, ATP2A1, FBLN5, NUCKS1, PITX3,
CXCL11, ADD3, SIM2, CD9, VIPR1, ATP8B1, CLIC5, LXN, GLIPR1, GBP1, HDC, ERAP2, PSAT1, SYNC, PHACTR4, ACAA2, AIMP1, TMEM158, RESF1, TMEM106C, TMEM38B, TPD52, ZBTB20, CASQ2, CASQ1

Decreased expression (250):
XIC GNAS SMC1A KRT6A XPO7 KRT5 HMGCS1 KRT14 AMDHD2 GPNMB KRT15 KRT6B KRT17 DEFB1 TNFRSF10B SPRR1B PTK2 TFPI LOXL2 KRT7 TGM2 AKAP8 CXCL14 KDM6A SERPINB2
RGS5 AKR1B10 MIR22HG MBOAT7 SYT17 CRABP2 PLS3 HOPX C3 EPS8 GSDME EIF2S3 GSTP1 ZNF512B DKK1 HSPA1A PKD1P1 KRT16 CHST7 XCL1 S100A2 SPINK5 KRT13 HSPH1 CLCA2
UCHL1 LMO2 GPRC5A NT5E COPS7A SFTPD PFN2 RHCG TFPI2 GEM TNS1 RGCC DDX3X A2M SPRR3 TJP2 SEC14L1 ASAP1 EYA2 SGK1 IFI27 GPR137B EDN3 FOXG1 HEY1
POU2AF1 OXTR PLXNA1 NKG7 EMP1 CTSH GALNT14 PLXND1 ATP6V1D LYPD3 ITIH5 CXCL13 CRYBG1 PEG10 CLTB RUNX3 STK26 LITAF AKR1C2 SPRR1A PRNP GRB7 LAMB1 RGS13 SCGB1A1
TNC CSTA PSCA ZRSR2 PCOLCE2 NPIPA1 LRRFIP1 IGSF3 STK39 STOM MXRA7 S100A10 CST6 TAGLN2 GLA UBE2S LIMS1 PERP DBN1 KCNJ15 GSPT1 S100A7 CORO1A YES1 ERLIN1
CLDN5 CAPG KCNF1 GABRP SFTPB GZMK LPP CD27 SERPINB3 PGF SLC6A14 PLAT FKBP1A FGFBP1 PDLIM2 LAMC2 RNF167 PABPC3 PLK2 COL5A2 SERPINB4 MLF2 GPR87 UPK1B SLC4A1
RBMS1 ELK3 CX3CL1 LAT2 FGG STARD3 MXRA5 SFTPC HMOX1 WNK1 PLK1 RAB38 GDF15 DRC9 BCAT1 NIBAN1 TRIM29 UBA1 MT2A ARPC2 KPNB1 FKBP11 CXCR5 AQP3 ZNF185
FHIP2B NHS CYP4B1 EMP3 PGAP3 STK24 SFRP1 SLC35G2 SERPINA1 USP9X FNDC3B PI3 TMEM45A SQLE AKR1C1 KCNJ16 SPRR2B PKP1 LY6D ST3GAL5 PTGER3 LRRC17 FUCA1 SMAD7 PIK3CD
ZDHHC7 ORAI3 PGAM1 MET SNRPB OFD1 SAT1 YBX1 SETD5 PRF1 PAX5 TSPAN4 DNAJA1 UBE2E3 MITF USP7 CCL5 CAPNS1 SPARCL1 EIF1AX FOXC1 ADIPOR2 DNAJB2 GABARAPL1 RRAS2
LGALS2 PLPPR1 MX2 MFAP5 KMO TUBB2A RASSF2 U2AF2 NXT2 TWF2 CDIP1 RGS20 RRP12 CA2 AHSA1 DNAJB1 PCNA ADAMTS5 CEBPA CTSB GNLY KRT18 ROBO1 TSPYL2 PCDH17
